Beta-Estradiol-150 mg/kg in Corn Oil-Rat-Skeletal muscle-5d
Rattus norvegicus, Enrichr library DrugMatrix

Set type: genes differentially expressed in rat or human cells and tissues after a compound
Resource: https://ntp.niehs.nih.gov/drugmatrix/

Up-regulated or higher (262):
Cul3, Pfkfb1, Stk10, Use1, Chd7, Mustn1, Prkar2a, Rpp14, Psmd11, Pitrm1, Rpl6, Zfp36, Selenow, Zfp36l1, Cox8b, Araf, Popdc2, R3hdm1, Pmvk, Cdk11bl1, Mss51, Pnrc1, Cdv3l1, Zfp598, Sar1b,
Pdk4, Med25, Chst10, Acadm, Capn15, Nudt7, Psmb4, Cacnb1, Mrpl43, Psmd2, Wbp1l, Coq10a, Pdp1, Rps8, Amfr, Atg101, Nop10, Clk4, Rps6, Ppp3ca, Psme4, Ndufv2, Ndufs6, Hadhb, Pabir1,
Fbxo9, Eif5b-ps1, C1qbp, Aqp4, Akt2, Sorbs1, Sesn1, Tmem82, Gpihbp1, Fkbp5, Nek7, Nomo1, Tmod4, Rps20, Cmss1, Mdh2, Oas1k, Stmp1, Ccni, Creg1, Exosc5, Camk2b, Tspan8, Cdkn1a, Marchf6,
Mrps23, Txlnb, Acadvl, Pacc1, Actr10, Nptxr, Ifrd1, Smyd2, Pde4dip, Fxr2, Cdk20, Bola1, Txnip, Cpeb4, Cacna1s, Ypel3, Vdac2, Tacr1, Btbd1, Zc3h15-ps3, Slc25a25, Maf1, Retreg1, Bag6, Ppp1r3c,
Rere, Crot, Tpt1, Wbp2, Eif4ebp1, Hmga2, Arrdc2, Ppm1a, Gpx3, Chac1, Plcg1, Bri3, Rps7-ps20, Pnpla2, Npm1, Cebpd, Eif5, Ppp1cb, Psma6, Med1, Smad5, Ikzf5, Luc7l2, Tns1, Gpcpd1,
Tprg1l, Crat, Cpt1b, Ckm, Uckl1, Pik3ip1, Ucp3, Irf2bpl, Slc12a2, Churc1, Pdlim3, Mag, Rab21, Rpl23, Sgcb, Baat, LOC120101643, Rps19, Macrod1, LOC494529, Rheb, Ubl3, Mlycd, Serbp1, Kpna3,
Tnks2, Glul, Vezf1, Polr2c, Klhl5, Ibsp, Mrpl28, Mylk2, Egln1, Pfkm, Klf9, Tmem248, Alpk3, Kcnt1, Adhfe1, Pgp, Vamp5, Hectd1, Acat1, Pop5, Mllt6, Ltap1, Mtdh, Dapk1, Bckdhb,
Pmpca, Kmt2b, Il15, Klf15, Pts, Clpx, Ndufb11, Pxmp2, Lynx1, Kifap3, Myl11, Sirt2, Retsat, Plec, Ubald1, Phlda3, Chchd3, Tcea3, Echs1, Actn3, Slpi, Cd36, Ifrd2, Dgat2, Ctsl,
Psmc2, Acadl, Ttc7b, Actn2, Cox6a2, Rfx7, Mrps35, Glod5, Pecr, Ptp4a3, Obscn, Nap1l1, Rmnd5a, Nnt, Cd1d1, Tmpo, Nol3, Hrc, Atosa, Sult1a1, Mfn2, Cbfb, Tnni2, Selenbp1, Tob2,
Ube2b, Fam53a, Usp2, Ankrd9, Kgd4, Ivd, Mrpl16, Acsl4, Herpud1, Trim63, Sert1, Son, Mybpc2, Hsd17b10, Nob1, Acads, Myot, Rab11b, Tpd52l1, Qki, Ece1, Tmem256, Clp1, Clybl, Tcp11l2,
Per1, Aldh6a1, Ddx1, Ybx3, Decr1, Golga4, Ctdsp1, Ndufs2, Etfb, Gstp1, Acaa2, Bach1

Down-regulated or lower (337):
Fitm1, Fth1, Klc1, Cxcl12, Pole4, Fam89b, Samm50, Sh3bgr, Ldb3, Col6a1, Atp5pb, Calm3, Serp1, Scamp4, Tmem50a, Tuba1b, Bpnt1, Ugp2, Rrad, Micos10, Myadm, Cycs, Fam98a, Atp5po, Selenop,
Lmcd1, Dnajc15, Rps11, Col1a1, Igfbp5, Tppp3, Tmem14c, Bgn, Slc16a3, Cdh13, Hspa5, Gask1b, Cope, Gadd45gip1, Atp5mc1, Atp5f1d, Stac3, Rps6kb1, Hspb6, Phkg1, Fhl1, Anxa1, Armcx3, Apoo, Atp1b3,
Kmt5c, Dennd5a, Gbe1, Acyp1, Hnrnpf, Mrpl27, Phospho1, Cmpk1, Marcks, Gpx8, Raly, Rexo4, Tubb4b, Eln, Srsf5, Nid2, Dynlt3, Mpc1, Akr1b1, Ehd2, Gdi2, Canx, Tspan3, Sub1, Eif4e2,
Ndufb5, S100a16, Cav1, Cdc42, LOC685883, Cnn3, Akt1, Bpgm, RT1-Da, Hspa8, Mrpl42, Tpm4, Dlgap4, Acta2, Wdr83os, Pmp22, Uqcrh, S100a4, Adora3, Psme2, Mllt3, Wdr1, Atad1, Htra1, P4hb,
Tagln2, Myh9, Ahdc1, Dstn, Tmod1, Cd63, Rbbp7, Fcna, Lgals1, Txn1, Cox10, Pdlim1, Mgp, Tmem38a, Uqcrc2, Rpl10, Agl, Timp2, Tfrc, Timm17a, Timm10, Copa, Trim35, Kmt5a, Cd74,
Tsc22d4, Rhoc, Atp1a2, Plpp3, Ssr2, Pgam1, Mybph, Plekhb2, Wls, Pcolce, Arf4, Bsg, Timm23, Thbs4, Pnp, Hacd1, Mmp2, Apln, Anxa5, Slc4a1ap, Ldhal1, Snrnp27, Apoe, Col14a1, Ccng1,
Tnc, Selenof, Psmb3, Mrps16, Ube2f, Cltc, Ostf1, Coa5, Thap3, Trak1, Cpa1, Col5a3, Tubb5, LOC685548, Fbxw5, Sec22b, Maged2, Dffa, Mfap5, Hmgn1, G0s2, Rtl8a, Mrpl15, Mybpc1, Col4a1,
Cdc50a, Rnase4, Itga7, Prdx1, Pccb, Mrfap1, Hadh, Kdelr2, Eef1g, Ldha, Mtch2, Slc25a4, Csde1, Tagln, Flna, Chordc1, Rtn2, Pitpnb, Dhrs11, Vim, Cavin1, Slco2b1, Arid2, Tmed9, Cox7b,
Dlat, Ola1, Tmed2, Ywhah, Sdcbp, Rps3a, Rhoa, Me1, Akr1a1, Ankrd10, Serpinh1, Bzw1, Hmgn3, Prdx2, Ppp3r1, Itgb1bp2, H1f0, Col6a3, Cdkn1c, Mrpl17, Postn, Ltbp4, Csrp1, Gpc1, Emc10,
Cacng1, Rarres2, Ramp1, Abcb6, Prxl2b, Itgbl1, Tmed10, Tomm22, Col5a1, Hikeshi, Tigar, Sdhd, Bzw2, Babam2, Ccdc80, Psma5, Arl6ip5, Bag3, Rab11fip5, Aoc3, Ccdc47, Tpm1, Gamt, Cacna2d1, Copz1,
Tceal9, Map2k1, Rgs5, Rnpep, Bin1, Mrpl45, Ntmt1, Atp1b1, Sparcl1, Slc38a2, Ccl6, Cstb, Fabp2, Snw1, Rcn3, Apoa1, Hspb8, Pfdn1, Septin2, Hhatl, Abi3bp, Uso1, Hspe1, Mapk6, Atp5mc3,
Cox14, Ywhag, Copz2, Cryab, Itgb1, Wsb2, Cav3, Ackr3, Prph, Mdh1, Calm2, Slc25a3, Serf2, Atp5f1c, Laptm4b, Cd48, Smtnl2, Dnpep, Rpl39, Nrep, Bmal1, Ndufb10, Dynll1, Tjap1, Tle5,
Mfge8, Casq1, Sh2b1, Trim72, Idh3a, Fos, Pgk1, Dhrs7c, Dcn, Tceal8, LOC690109, Smim7, Stbd1, Col4a5, Alkbh3, Alas2, Rpsa, Ciapin1, Nexn, Slc37a4, Sparc, Sec11a, Hopx, Tnfsf12, Atp5f1a,
Stmn1, Tpm2, Fabp1, Ppa1, Cavin3, Cfl1, Immt, Ndufb8, Ap1s2, Smpd1, Itm2c, Bola3
